Organism: Homo sapiens
Source: Harmonizome dataset LINCS L1000 CMAP CRISPR Knockout Consensus Signatures
Set type: gene perturbation
Association: gene-gene associations by differential expression of gene A following perturbation of gene B
Measurement: gene expression by L1000 assay

Increased expression (249):
TNFSF10 LGALS3BP CASP10 IFI27 SRC AKR1C3 COG7 WFDC2 TSPAN8 CEACAM6 JPT2 AGR2 IFITM1 ALDH1A3 ALDH1A2 LAMP3 OXA1L ANXA3 GNAI1 EGFL6 AKR1C2 MSX1 HSPB8 CD93 IFI44
PIR MFAP4 MSMB SCGB1A1 PTGS2 NDNF LAMC2 MAGEA3 TNS1 DKK1 ARG2 CES1 ITM2A LPAR6 GPRC5A CADM1 SIRT3 PSAT1 SPRED2 MTUS1 MCOLN1 IL6ST CARMIL1 NUDT9 AKR1C1
MX1 PIP5K1B TICAM1 GREB1 MMP10 EPCAM IFI44L CDKN1A AP2B1 RNASET2 CHAC1 NBR1 STXBP6 LGALS13 ELL2 FAM171A1 NEFH GAB2 NIBAN1 OAS2 GPC3 ALDH1A1 H2BC5 VWF MAL
PRSS21 AFF1 SNAP25 CCND1 ABCC1 SOX4 GSTP1 NAT1 IFIT1 CPM TCTA COL4A5 QPRT OAS1 MECOM TSPAN1 A2M ABCG2 AKR1B10 RPN2 KLK2 MYRF C14orf132 SCNN1A ENPP2
CEACAM5 SPARCL1 ABCG1 AP2A2 SPATS2L UCHL1 AQP1 CAV1 SMS DAPK1 ITIH5 HEY1 JAK1 ACP5 PLA1A PRAME NAAA SLC22A5 GALC CX3CL1 TUG1 H2AC6 SORD FZD6 SOX17
TGM2 MUC16 CALCOCO2 ALDH3A1 COL21A1 DMBT1 SPAG16 MGLL GRK5 BCAT1 METTL9 RELB MYH10 SERINC3 BRCA1 SPOP IL13RA2 IL27RA MGP GALNT6 FHL1 TMPRSS2 POLR3E MERTK MAGED2
ISG15 EIF5B RCBTB2 HERC5 TMEM135 KIFAP3 NME4 FRMD4B COL15A1 PMEPA1 IFI16 HMBOX1 LGR5 DES S100A11 PLLP SRSF1 SEC62 HSPA2 UBB ERBB3 KHNYN RRAD AOC3 RGS5
DCHS1 MAGEA12 STXBP2 HIP1 HSPA8 TMOD1 RALB OAS3 ABCC4 SELE GCNT3 BIN1 COL1A2 IL1R1 ARMCX3 SAT1 GDF15 STEAP1 ZDHHC6 CCNA1 LAMC1 RPP38 GTF2H2B MBD1 KDM6A
MUC5AC CCNG1 GUCY1A1 ACP3 ATP6AP1 EIF2S2 WDR45 CDH5 FUCA1 ADAR IGF1R ST3GAL6 CPD TPBG ACTB RUBCN SPTBN1 DAAM2 SPON1 GPRC5B TGFBI KDELR3 RNF144A COL5A2 SLPI
SASH1 CTTN DNAJC12 BAZ2B CALCRL PCSK5 CYP1A1 MAT2A NUDT4 LDB3 SLC12A7 RRBP1 KLF4 FGF13 SEZ6L2 COL4A2 RERE CLDN10 PRSS23 LCP2 TIGAR PRR4 RBM47 AKAP12

Decreased expression (249):
CHI3L1, S100A8, WDR7, MMP9, CDCA4, CDC20, DSP, TMEM158, SCGB2A2, GREM1, SLC5A6, CLU, SLC38A1, PKM, PTTG1, KRT23, MBOAT7, HOPX, GAS1, TXLNA, TCL1A, PEG10, IKBKE, FST, MAP7,
S100A9, FTH1, NUSAP1, PLK1, CD79A, CA12, MBD2, POU2AF1, GALNT1, PEG3, UBE2S, KRT7, EMP3, RNASE2, SLC25A37, CHIC2, NT5E, APMAP, HTRA1, TMEM45A, KRT15, VPS4B, CXCL9, DACT1, CNR1,
CA2, MYBL1, PCP4, SGCE, MT1X, TXNL1, HMGB2, GBE1, TOB1, CRLF1, ADAMDEC1, RNF128, MCUB, SPINK1, AP2S1, PITX3, VPREB3, SPIB, PTP4A2, TSPAN5, CKS2, CDO1, SLC66A2, MBL2, VAV3,
ENC1, TPSAB1, HSD17B2, CRABP2, TXNL4A, ZNF395, PRG2, SRGN, CLDN8, CRABP1, BLNK, PTK2B, FAM162A, RAP2A, COL10A1, CD52, PCK1, LEPR, BSG, KHDRBS3, PDGFRA, RAPSN, TAGLN, LTF, RPS4Y1,
LCP1, FAM3C, PLOD2, SNRNP40, CLC, SGK1, IL7, RTN3, NUDT11, CCNA2, ZCCHC2, GFAP, ADM, KRAS, SPRY2, TMPRSS4, PAX5, MT3, RANGAP1, F12, TNNT1, ARPC4, HMGCS2, PRKACB, LOXL2,
SDC1, S100A10, HHEX, IGFBP1, CCN2, COXFA4L2, MPC2, DCK, COMP, OSBPL8, RLIG1, RUBCNL, CYP4F3, CXCL14, CAMP, IGSF6, ZNF544, CRP, FASN, MS4A1, CILP, TACC3, GAMT, P2RX5, VTCN1,
AZU1, WASHC4, FCER1A, VIM, CDK14, TRPS1, XPO7, MIR22HG, TSEN34, LYN, KCTD12, ALDH7A1, FJX1, DCXR, PLEK, CD19, SFRP4, UCHL3, IL7R, NOSIP, PIH1D1, SDC2, MGAT4B, CCL19, CD79B,
MAP3K5, CYB5A, PLAAT1, ZNF804A, TLR4, ZNHIT1, PPP1R14B, PPA2, C6, AMBP, DIO1, PLPP3, BPI, PDE10A, KRT19, ZNF264, DNAJB14, TRAPPC3, CXCL12, BBOX1, EN1, CD14, PLEKHF2, DACH1, THBS2,
THY1, NR2F1, RGS4, CDCA8, ARHGAP22, KIF4A, MT1E, DCSTAMP, PTPRCAP, PDGFRL, SATB2, NEK2, PLCL2, PBX3, RGS13, PAH, LRBA, NNMT, CST6, CTNND2, SRI, ZNF224, SPP2, KRT6B, CPB2,
PLAUR, FGL1, UGT2B15, PIGN, CXCR5, ARG1, ALB, LGALS2, ITIH1, GOLGA8A, GINS1, BAG5, CHPT1, HAMP, TTR, FPR1, IMPACT, DSE, KLHDC8A, PTMS, DCN, PERP, GBA1LP, RECK

Gene set: MALSU1
mitochondrial assembly of ribosomal large subunit 1.  (NCBI Entrez Gene Database, 115416)
Link: https://ncbi.nlm.nih.gov/gene/115416
